nipecotic acid-3121
Homo sapiens, Harmonizome dataset CMAP Signatures of Differentially Expressed Genes for Small Molecules

Set type: small molecule perturbation
Association: gene-small molecule associations by differential expression of gene following small molecule perturbation
Measurement: gene expression by microarray

Increased expression (95):
ACTG2, ADRA1A, AFF4, ALDH4A1, AMPH, ARSL, ATP6AP2, ATXN2L, BCAS3, BLZF1, BRF1, BUB1, CACNB2, CASZ1, CCL7, CD47, CDC50B, CELSR3, CHAT, CNTNAP2, COLQ, COX6A2, CXCL3, DHRS7, DIRAS3,
DKK1, DMP1, ELK4, EXPH5, EZR, F12, FADS3, FGL1, FRMPD1, FXYD2, GADD45G, GPR132, GPR15, GPR22, GRSF1, H4C5, IKZF4, IL3RA, IRF4, KCNJ5, KCNK1, LAMC2, LEF1, LHFPL2, LRCH4,
LSM4, LYRM9, MAGEA5P, MAL, MAP4, MAP6D1, MLN, MPPE1, MXD1, NFKBIB, NTNG1, OR10H1, PALLD, PCDH11Y, PDE4DIP, PDGFB, PDK2, PGK1, PLAC1, PRKCA, PTCRA, PTPN12, QSER1, RCN3, RPLP2,
RSU1, RTEL1, SCAND2P, SCHIP1, SLC24A1, SLC2A8, SPRR2B, SRPK2, SRR, STK38, SYT2, TACSTD2, TNP2, TTLL3, URB1, WSCD1, YIPF2, ZBTB18, ZC3H7B, ZZEF1

Decreased expression (100):
PPDPF, DGKG, TMEM134, CSF3R, GNG7, FGF22, WDR91, ACOX2, FUT8, AMIGO2, BRMS1, TRAF1, NFS1, TRABD, IGLV1-44, KLHL26, DNMBP, H3C8, TESK1, MAP3K11, IGLL3P, STBD1, HIRA, MLPH, CD70,
ZNF862, PPM1H, SCN10A, TMEM120B, ZNF623, MFSD6, RPS6KA4, POLR1B, DCAF13, ZNF580, SMPD2, RPL23AP7, LSM14B, MAPK3, RRP1, IPO4, SPON2, H1-5, NBEAL2, TUBB2A, PIEZO1, MB, SEC22A, HYAL2, SUPT5H,
POR, YOD1, NAG18, CHPF, C1QTNF3, ATP6V0E2, KLRG1, GBF1, FCGRT, RNF31, SFT2D2, GSTA4, PCSK7, PYGB, PDE12, AKTIP, KCNS1, SMR3A, CORT, GPR19, ZNF215, PHC1, SAP30L, ZNF286A, NPDC1,
RPP25, CAMK4, PRDM1, SP140, ST8SIA4, OXTR, PITPNM1, DDX54, SUV39H2, CLSPN, STAG3L4, GABRB2, CTSV, GRAMD1B, CD3D, MTMR12, SPAG1, KDM5C, HRAS, CTAGE9, JAM2, GSDME, BRAF, PLA2G7, MAGEB2
